BRD-K04695623_-666_HT29_6.0_h_10.0_um
Homo sapiens, Harmonizome dataset LINCS L1000 CMAP Signatures of Differentially Expressed Genes for Small Molecules

Set type: small molecule perturbation
Association: gene-small molecule associations by differential expression of gene following small molecule perturbation
Measurement: gene expression by L1000 assay

Increased expression (31):
FADS1, TXNIP, HSP90B1, TNC, HERPUD1, AGR2, IGFBP5, 1060P11.3, GLRX, SLC1A4, LTBP1, GFPT1, EDEM1, SERP1, SLC2A3, HSPA13, SDF2L1, NUCB2, CLIC4, INSIG1, SSR1, SLC7A11, AARS1, DDIT4, ARMCX3,
S100P, ZBTB18, SLC38A2, SLC35B1, CDK2AP2, SEC24D

Decreased expression (16):
PLEKHM1 RPIA IGFBP7 CPE FABP5 TLK2 PTHLH MTERF3 FHL1 SNX7 PAWR CLEC2B C1QA BMP2 CCN1 TLE4
